Plasmodium chabaudi_mouse_white blood cells (WBCs) from spleen_GDS2524_microbe:192
Mus musculus, Enrichr library Microbe Perturbations from GEO

Study: GDS2524
Set type: genes differentially expressed after infection
Resource: http://www.ncbi.nlm.nih.gov/geo/

Up-regulated or higher (368):
Hbb-b2, Psmb4, Ighm, Iigp1, H2ax, Ighg, Hnrnpab, Igkv6-25, Rhd, Mmp8, Cox6c, Pdia3, Pomp, Eif5a, Pebp1, Cct2, Cd177, Iglv1, Taldo1, Ifrd2, Gclm, Phf10, Ighg3, S100a8, Rpa1,
Igkv6-23, Erh, Trim10, Rbm3, Pcbp1, Oaz1, Cdc20, Ghitm, Gm10269, Txn1, Tipin, Aldh1a1, Gzmb, Chil3, Lyz2, Snca, Ndufs6, Hbb-b1, Hmgb2, Gm10709, Urod, Gm11847, Cd24a, Itgb2, Ca2,
Dynll1, Prdx3, Dnajc9, Atp5mc3, Ldha, Gbp2, Pcna, Atp5if1, Anapc5, H2az1, Nudt21, Ranbp1, Creg1, Rps2, Ndufb8, Set, Mcm4, Xpo7, Coxfa4, Morf4l2, Chchd2, Anp32b, Tk1, Lmo2, Top2a,
Pclaf, Ncapd2, Eif4a1, Cks1b, Prdx2, Gstm5, Ubb-ps, Pbk, Rpia, Lsm3, Mpp1, Ssrp1, LOC433053, Rhag, Cops3, Igkv4-72, Pglyrp1, S100a11, AW112010, Psma4, Gm12508, Ctsd, Psmb9, Igtp, Psma2,
Isg20, Cpox, Blvrb, Eif4h, Ybx3, Manf, Hsp90aa1, Lgals9, Gm6788, Lgals1, Snx3, Rps27l, Psmb5, Impdh2, Bsg, Aqp1, Cct5, Snrpd2, Epb41, Lyz1, Rpl28, Acsl5, Atp5f1a, Mkrn1, Rbbp7,
Hmgb1, Fech, Tma7, Eif3d, Mcm5, Naca, Smc2, Ndufb9, Polr2l, Sumo2, Rab5if, Pabpc4, Cldn13, Ezh2, S100a9, Cenpa, Phf5a, Cox6b1, Anxa1, Prtn3, Uqcrb, Stard10, Nme1, Ndufa1, Fen1,
Isca1, Srm, Dhrs11, Ndufv2, Slc4a1, Nhp2, Fam117a, Ppia, Creld2, Cdk4, Mrto4, Got2, Ccl5, Paics, Ly6a, Ube2s, Hint1, P4hb, Pigq, Eif3i, Prdx1, Cox5a, Psmc3, Banf1, Hmgn2-ps1,
Ube2c, Mki67, Asns, Nme2, Nt5c3, Cd5l, Cks2, Pgk1, Rexo2, Hemgn, Ran, Tmcc2, Wfdc21, Ca1, Metap2, Hprt1, Oaz1-ps, Bpgm, Gm8225, Slbp, Tpi1, Ighg1, Psme1, Ctsb, Npm1,
Gpx1, Ppm1g, Gypa, Igkv12-46, Vdac2, Bex3, Arln, Ddx39a, Psmd1, Phb2, Tal1, Tcl1b3, Eif2s3x, Eno1b, Asf1b, Cox4i1, Bud31, Rpl36al, Slpi, Cct6a, Cdk1, Tkt, Ftl1, Ermap, Camp,
Dek, Cd7, Tubb5, Sdhb, Elane, Mdh2, Atp5pd, Trgv3, Snrpc, GM20253, Abcb4, Tmem14c, Cox7a2, Hmgb3, Psmb7, Gpx4, Ndufc2, Gm13430, Dnmt1, Klf1, Ccna2, Slc25a5, Rpl24, Tfrc, Hebp1,
Lgals3, Snrpg, Lbr, Kpna2, Vdac1, Mt2, Stmn1, Marchf2, Hspd1, Ifitm3, Serpina3g, Gapdh, Chchd2l2, Slc16a1, Cycs, Hba-a2, Tcp1, Atp5pb, Odc1, Ifi47, Eif3b, Mpo, Tfdp1, Igkv8-30, Uqcrc1,
Tuba4a, Rpl31-ps12, Nutf2, LOC100504949, Gmnn, Kel, Psma5, Hmbs, Atp5f1b, Ubac1, Hspa8, Tent5c, Atp5pf, Psma7, Cox6a1, Xpnpep1, Hpf1, Pnp2, Hspe1, Rrm2, Uqcr11, Picalm, Fth1, Mcm2, Ccnd3,
Ppib, Gata1, Atp5me, Hdgf, Rpl7a, Ptma, Ccnb2, GM6453, Rsad2, Lig1, Gm16374, Slc25a37, Psmb8, Pnp, Ndufa3, Jchain, Tuba1b, Igkv9-120, Ly6c1, Psmd14, Eif3k, Cdr2, Lcn2, Alas2, Ahsp,
Cyc1, Birc5, Cox5b, Ctse, C1qtnf12, Atp5mj, Plaat3, Rps26, Alad, Ltf, Mcm6, Fxyd5, Rpn1, Mif, Rrm1, Tgtp1, C1qbp, Calr, Psmb2, Spcs1, LOC100503055, Vcp, Psmd2, Sec61g, Hsp90ab1,
Ngp, B2m, Gstp1, Xbp1, Mad2l1, H2ac23, Timm23, Ndufb7, Hsp90b1, Atp5mf, Atp5mc1, Psmc2, Cmas, Snrpe, Etfb, Esd, Cdk2ap1, Mcm7

Down-regulated or lower (232):
Ppp1r15a, H2-Ob, Tsc22d3, Gm12191, Rbm39, Klf6, Cd83, Fos, Myo1g, Zfp36l2, Pnrc1, Apoe, Srgn, Rps3a1, 3930401B19Rik, Ddx5, Rps23, Ifi209, Ppp1r18, Cbx4, Swap70, Igh-VJ558, BC094435, Per1, Rhob,
Vps37b, 1200015M12Rik, Gm5805, Rpl27a, Ptprcap, Rac2, Fam107b, S1pr1, Rgs2, Ptpn18, Il1b, Macf1, Satb1, Cd52, Rpl11, Lck, Mndal, Tnfrsf13c, Rnf167, Rpl9, Selenop, Actb, Saraf, Rps7, Cr2,
Syk, Rps5, Slfn2, Rpl10a, Rps15a, Atf4, Tmsb4x, Sun2, Cox7a2l, Ubc, Trav9d-3, Ier5, Tnfaip3, LOC381765, Cd2, Dtx1, Coro1a, Ankrd44, Cnn2, Spib, LOC100048552, Selplg, Blk, LOC630855, Mycbp2,
Rasa3, Ets1, Zfp36l1, Ltb, Serp1, Dnajc7, Dusp1, Il2rg, Ripor2, H2-Oa, Sh3bgrl3, Cd53, Rpl6, Atf3, Cd74, Rpl19, Rpl5, Tmsb10, Arhgef18, Arhgdib, Junb, Snx2, Plekha2, Btg1, Ccr7,
Ypel3, H2-DMa, Cd3d, Cd72, Srsf5, Rpl37a, Rplp2, Napsa, Rps6-ps4, Rpsa, Limd2, Clk1, E430024C06RIK, Msn, Lsp1, Ighv14-2, Ly6d, Stk38, Hvcn1, Rpl31-ps17, LOC665506, Nr4a1, Dock2, Rap1b, Gm4076,
Rps19, Cytip, Nfkbia, Ablim1, Npc2, Rps29, Zfp622, Zfp36, Rps24, Laptm5, Klf2, Dnajb9, Rpl18, Ifitm1, Arpc2, Eif1, Cd79a, Plk2, Stk10, Actg1, Txnip, Lcp1, H2-Ab1, Gimap6, Btg2,
Blnk, Ptprc, Bach2, Uba52, Rps8, Rpl34, Dusp2, Rps3, Foxp1, Egr1, Rpl35a, Mbnl1, Smim14, H2-DMb2, Rpl17-ps10, Rcsd1, Rpl8, Rps16-ps2, Rpl23, Dgka, Bhlhe40, Cd79b, Rps27rt, Rps15, Rps21,
Fau, H3f3b, Rps28, Cxcr4, Sash3, Rpl21, Rps17, Pdcd4, Sf3b1, H2-Eb1, Mcl1, Rps4x, Arhgap45, Rps18-ps6, Adgre5, Ms4a6b, Ppdpf, Prkcb, Eif4a2, Rgs1, Rps14, Rps10, Tnfrsf13b, Scd1, Jund,
Rpl26, Rpl36a, Tpt1, Gm10268, Rpl13a, Arhgef1, Ly86, Ms4a1, Gramd1a, Rps11, Gimap3, Smad7, Cd19, Eef2, H3f3a, Cd22, H2-Aa, Ier2, Gm12481, Rpl17-ps9, Ccnl1, Rpl12, Rpl13, Crlf3, Cd37,
Shisa5, Rpl38, Stk17b, Sell, Eef1a1, Atp1b3, Tcra
